Gene set: LJP008 HEPG2 24H-LY2603618-10
Species: Homo sapiens
Database: Enrichr library LINCS L1000 Chem Pert
Set type: genes differentially expressed after treatment with a drug or compound
Resource: https://clue.io/

Up-regulated or higher (118):
AAK1 ACLY ACP3 AHCYL1 ALDOC AMIGO2 APOD AREG ARHGEF3 BHLHE41 BTG2 CAMK2N1 CCND2 CD9 CDKN1A CEACAM1 CERS6 CFLAR CHRDL1 CST1 CST3 CTSB DAB2 DDB2 DHRS2
DUSP3 DUSP5 DUSP6 EGR1 EMP1 ENC1 F13A1 FDXR FHL2 FOSL1 GALNT7 GLRX GM2A HADHA HES1 HMGCS1 HOXB2 IDS IER3 IER5 IGFBP2 IGFBP3 IL6ST INPP1 IRF7
JAG1 KCNMA1 KLK2 KLK3 KRT18 LAMA3 LAMC2 LPIN1 LRP10 LRRFIP1 MAFF MEIS1 MICALL1 MINDY1 MMP7 MSMB MSMO1 MVP MYO6 NIBAN1 NKX3-1 NOS3 NSDHL OLFM4 PDZK1IP1
PEA15 PHLDA2 PIP PLXNB2 PRNP PYGB QPCT RAB13 RPL37A RPL38 RPS27L S100A2 S100A6 SC5D SCNN1A SERPINA5 SERPINE1 SERPINE2 SFN SLC2A3 SLC44A4 SLC67A1 SOX9 SQSTM1 SULT1C2
SYT1 TACSTD2 TGFB1 TGM2 TIMP1 TM4SF1 TNFRSF10B TRIM22 TUBA1A TUBB6 TUFT1 TWF2 VCL VIM WDTC1 WT1 YPEL5 ZMAT3

Down-regulated or lower (118):
ADI1, ARHGEF10, ASPM, ASS1, AUTS2, BAD, BIRC5, BUB1, C4BPA, CALR, CCNA2, CCNB2, CD36, CDC20, CDC25A, CDC25B, CDC6, CDK1, CDKN2C, CDKN3, CENPA, CENPF, CHAC1, CHEK2, CKS1B,
CKS2, COL1A2, COL3A1, COL5A1, CPS1, CXCL12, CYBA, DCK, DCN, DLGAP5, DSCC1, EFEMP1, ELANE, ELF5, EMP2, ENPP2, FABP5, FANCG, FEN1, FGFR2, FRZB, GINS1, GINS2, H4C3, HMGB2,
IFI6, IGHD, IGKC, IGKV4-1, IGL, IGLL3P, IMPA2, KDELR2, KIF14, KIF15, KIF18B, KIFC1, LEPR, LGR5, LHX2, LIMCH1, LMNB1, LPCAT1, LPL, LSM6, LUM, MAD2L1, MCAM, MCM10, MCM2,
MCM3, MCM7, MELK, NCAPG2, NOL3, NUTF2, P2RX5, PBK, PCLAF, PLK1, POLE2, POSTN, PPIC, PPIH, PRC1, PXMP2, SIVA1, SKP2, SLC2A4RG, SLC39A8, SLC4A4, SLN, SMC4, SNRPA1, SPC25,
STMN1, SUV39H1, TACC3, TAGLN, TFDP1, TFRC, TMEM243, TNNC1, TOP2A, TPX2, TSPAN7, TTN, UBE2C, UBR7, YKT6, ZEB1, ZIC1, ZWINT
